Organism: Homo sapiens
Source: BioGRID ORCS
Library: Human Kinase Domain-Focused CRISPR Knockout Library (CRISPRn, knockout, Cas9)
Format: Pool, negative selection
Genes scored: 479
Analysis: Log2 Fold Change (L2FC)
Hit criterion: Score.1 (CRISPR Score (CS)) < -1.5
Study: Tarumoto Y (2018), PMID 29526696

Hits (28):
- TRRAP (transformation/transcription domain associated protein): CRISPR Score (CS) -6.78
- PDPK1 (3-phosphoinositide dependent protein kinase 1): CRISPR Score (CS) -6.35
- CHEK1 (checkpoint kinase 1): CRISPR Score (CS) -6.33
- BUB1B (BUB1 mitotic checkpoint serine/threonine kinase B): CRISPR Score (CS) -5.35
- WNK1 (WNK lysine deficient protein kinase 1): CRISPR Score (CS) -5.33
- ATR (ATR checkpoint kinase): CRISPR Score (CS) -4.94
- AURKA (aurora kinase A): CRISPR Score (CS) -4.86
- CDK11B (cyclin dependent kinase 11B): CRISPR Score (CS) -4.19
- AURKB (aurora kinase B): CRISPR Score (CS) -4.17
- STK11 (serine/threonine kinase 11): CRISPR Score (CS) -4.14
- CDC7 (cell division cycle 7): CRISPR Score (CS) -4.13
- CDK1 (cyclin dependent kinase 1): CRISPR Score (CS) -3.87
- CDK7 (cyclin dependent kinase 7): CRISPR Score (CS) -3.82
- PRP4K (pre-mRNA processing factor kinase PRP4K): CRISPR Score (CS) -3.69
- CDK9 (cyclin dependent kinase 9): CRISPR Score (CS) -3.65
- CSNK1A1 (casein kinase 1 alpha 1): CRISPR Score (CS) -3.42
- PLK1 (polo like kinase 1): CRISPR Score (CS) -3.41
- RIOK2 (RIO kinase 2): CRISPR Score (CS) -3.36
- SIK3 (SIK family kinase 3): CRISPR Score (CS) -3.12
- RAF1 (Raf-1 proto-oncogene, serine/threonine kinase): CRISPR Score (CS) -2.88
- RIOK1 (RIO kinase 1): CRISPR Score (CS) -2.77
- WEE1 (WEE1 G2 checkpoint kinase): CRISPR Score (CS) -2.75
- PLK4 (polo like kinase 4): CRISPR Score (CS) -2.74
- MTOR (mechanistic target of rapamycin kinase): CRISPR Score (CS) -2.65
- TRPM7 (transient receptor potential cation channel subfamily M member 7): CRISPR Score (CS) -2.35
- TTK (TTK protein kinase): CRISPR Score (CS) -2.18
- RPS6KA1 (ribosomal protein S6 kinase A1): CRISPR Score (CS) -2.02
- BUB1 (BUB1 mitotic checkpoint serine/threonine kinase): CRISPR Score (CS) -1.62

Screen: Cell-essential genes from a targeted transcription factor screen in OCI-AML-3
this is not a genome-wide screen; the authors screened a targeted kinase domain library in AML versus non-AML cells
Cells: OCI-AML-3 (Acute Myeloid Leukemia Cell Line)
Setup: Timecourse, 12 Doublings
Phenotype: cell proliferation
